CPC017 HT29 6H-t 98475-10.0
Homo sapiens, Enrichr library LINCS L1000 Chem Pert

Set type: genes differentially expressed after treatment with a drug or compound
Resource: https://clue.io/

Up-regulated or higher (42):
ABL1 ACTN2 ADAMTS8 ADH5 AK2 ALDH6A1 APEH ARHGAP28 ATP11B ATXN7L1 BATF CA12 CACYBP CASQ2 CAV1 CBLL1 CCDC144A CCL25 CDHR1 CLN5 CLPX CSHL1 CTRB2 DICER1 DSG2
DUSP7 EDA EPN2 ERLIN1 ESR1 GADD45A GYS1 JUN NAXD NCKAP1 NOTCH1 PLS1 POLE2 SNCA SPATA6 UTP25 VIPAS39

Down-regulated or lower (9):
- CHD8 (chromodomain helicase DNA binding protein 8)
- HDGFL3 (HDGF like 3)
- TCF12 (transcription factor 12)
- BDH2 (3-hydroxybutyrate dehydrogenase 2)
- NCK2 (NCK adaptor protein 2)
- HS3ST1 (heparan sulfate-glucosamine 3-sulfotransferase 1)
- HOXB8 (homeobox B8)
- SH3BP5 (SH3 domain binding protein 5)
- NOX1 (NADPH oxidase 1)
